Organism: Homo sapiens
Source: Enrichr library Sciplex Drug Perturbation Signatures 2025
Set type: genes differentially expressed after treatment with a drug or compound
Resource: https://jaspar.elixir.no/

Up-regulated or higher (498):
FKBP3, SCFD2, BAZ2A, CLIP2, YY1AP1, KLHL25, SNRNP70, PCYOX1, PRKRIP1, ELF3, RBM41, WRN, CCT3, GABRE, XPO1, CCND1, AHNAK2, RBL1, TRIP12, KDELR2, TIAL1, CLTA, IFNAR1, EIF1AX, ARPC5,
RNF24, CPSF1, MAGI3, ACTN4, ZFR, PRPF40A, SENP6, EIF3H, PBRM1, CHD7, SEC62, NRCAM, RAI14, RNF130, PDGFD, C5, MAPKBP1, FOXM1, SEL1L, TAF2, APLP2, LIMCH1, ENO1, PNISR, IL13RA1,
TMBIM6, PLEC, CTSD, KHDC4, PPIB, SLC25A33, HEXB, TOP1, PLA2G4A, PCLO, NUP160, PACC1, KLF5, ABL2, HNRNPUL1, PA2G4, EIF2AK2, EPN1, SERBP1, PIK3C2A, EXOC6B, POLR1B, CREB3L2, CLSTN1, WDR73,
HEATR1, HUWE1, ZNF714, TXN2, CLASP2, LIN52, AGPS, ARL4C, TMEM135, CCT4, EIF4G2, POTEF, PTPN14, KRT8, ATP1B1, DTX2, CRTAP, TPI1, SLC30A5, TMPO, ATRAID, SFTPA2, SLC6A6, MYO5C, KIF5B,
HSP90AA1, COPB1, ORMDL2, NPEPPS, ALCAM, CLIP1, ALDH3A1, TRAPPC8, FBXO3, B3GALNT2, ASCC1, CDK12, DNAJC5, HSPA1A, DCBLD2, NOP56, ATP13A3, SEPTIN9, TCEA1, TPX2, PPP1CC, DNM1L, JTB, SLC38A1, SSR2,
MMS22L, BRI3BP, PDE3A, ATRX, PTP4A2, XPA, VIM, AVPI1, ERH, IGFBP6, PCDHB16, MAML3, GTF2F1, PFKFB3, LDHA, MRPS5, SERPINE1, ASPH, MFF, DKC1, MLEC, OCIAD1, CGGBP1, CCAR2, FTSJ3,
RPL39, AKR1C2, ATF7IP, CALU, RAPGEF1, RAD21, PICALM, FBXL7, TSKU, CENPE, TMEM123, STT3B, PDIA6, CAND1, NIN, NINL, JUP, COQ10B, RPL37A, LRRC23, RAN, FLNA, CLDN2, EIF4G1, SPINT2,
VPS72, CEBPZ, JAK1, TUBA1B, MED29, ECPAS, KRT19, UBE4B, UACA, USP9X, LSM4, SLC7A7, XPR1, MPG, ROBO1, IGF2BP3, OSBPL10, AHCTF1, ARHGAP22, COP1, AKR1C3, AP2S1, FADS2, TMOD3, S100A4,
TMEM131, SQLE, PFN1, SLC1A5, EEF1B2, GALNT15, TAPBP, NEB, CD151, EHD2, BRMS1L, PBX1, VTI1A, SNRPB, MUSK, MTPAP, KIF4A, DNASE2, PPFIA1, UNC93B1, RSPO3, ABCC5, FBXW7, SNX17, IARS2,
PDXK, DCAF5, INTS2, CCDC47, ARHGAP17, DPP8, RFX7, CYRIB, SLC20A1, BSG, SNRPA, ADAM23, PAFAH1B2, ECT2, NR3C1, PKM, SEC16A, TRAM1, EIF3A, ITGAV, DENND1B, HSPA8, KRT18, GLI2, MTDH,
UGDH, UBTF, TXNRD1, CENPP, GCNT2, SLC12A2, S100A6, GAPDH, CEP350, HDAC3, MLF2, UBB, CMIP, PDLIM5, TK1, FBL, YWHAB, MICOS13, STOM, ANKS1B, BRCA1, PCYT1A, CD320, MYRF, MAP4,
NR2C1, OSBPL3, MAPRE2, NIPBL, HCFC1, WNK1, TMSB4X, CNNM1, KIAA0930, MAN2A1, UQCRC1, SDC1, ALG13, IGF2BP1, CDYL, PACSIN2, TAX1BP1, CSE1L, DSG2, MAPK1IP1L, EMC7, SETD1B, PRRC2C, DNAJA1, DAND5,
CCT5, TRIM33, EFTUD2, CYCS, PCM1, PACS1, LMTK2, ZBTB7A, VPS29, UHMK1, CLSPN, CLCN3, UBE2M, ZMIZ1, UBE2V2, MAP3K9, RAB6A, HNRNPA0, WWP1, RPS14, PSMC3, EP400, SBNO1, VEZT, TMBIM1,
SBDS, SYT1, MGAT5, PDE3B, FRK, OAT, ADAM9, PPP3CA, OSMR, RPS29, RPSA, RAB10, SLC4A2, SLC7A5, WWTR1, TFAM, S100A10, PPP6R2, PDS5A, EIF4B, ANXA1, PCNX2, XPO7, ELOC, SUCO,
CLIC1, PYGO1, MED13L, URB1, TBC1D8, TFB1M, CEMIP2, VPS54, PTMS, PTBP1, PSMD5, UBE2K, AKR1B10, NAT8, PTPN13, MRPS26, SETD2, BUB1, TUFM, DNAJC10, SH2D4A, JAG1, POLK, TMSB10, NEDD8,
SEC31A, GFOD1, RNASE3, TMX1, NR6A1, TLN2, EIF4A1, U2SURP, WDFY3, FAT1, AKR1C1, PPP1R13B, WDHD1, SPG7, PHTF2, BICD1, FANCC, ABCC4, MBOAT7, CCT7, SPATS2L, SIVA1, PTGES2, SLC44A1, RBM15,
SLC7A11, TCF7L2, ARPC2, RPL36A, COX4I1, IL6ST, DGKG, MEGF9, MCM9, SMC4, SMG1, PABPC1, HNRNPLL, DSTN, TUBB4B, RPN2, PITPNC1, FSD1L, UBE2R2, GLS2, TEAD1, ADNP, SNX11, ERC2, NTS,
TMEM160, CLPTM1, MAP4K4, PTDSS2, KIAA1958, TIMM50, CDC42BPB, LARGE1, PSMD14, PRR11, EREG, SCD, NOP58, NRAS, AKR1B1, RPLP0, ASXL2, SRFBP1, SACS, TPR, CCNY, BUD23, ACTG1, PPM1G, SPTBN1,
SRGN, SHKBP1, LTBP4, CAMK2G, CAPNS1, GPX2, MELK, PPP2R5A, MRTFB, HELLS, CDK6, MACF1, RACGAP1, SNTB2, FTL, VPS35, MRPL12, USP21, NPM1, TMEM184B, ARRB1, IGFBP4, ZNRF3, PTK2B, EPHX1,
CLU, NQO1, CAPN2, HSP90AB1, KHSRP, REV3L, FANCD2, CACNA1C, DCAKD, BDP1, MKI67, PSMD8, CALM2, NAMPT, BBX, HSPA4, KMT2E, LRPAP1, CPSF2, OPN3, RPS2, PITPNA, FLNB

Down-regulated or lower (500):
AARS1, ABCA1, ABCB7, ABCC3, ABI2, ABTB2, ACER3, ADAM17, ADD3, ADGRA3, ADIPOR2, AFF1, AGAP1, AGMO, AGTPBP1, AKAP10, AKAP13, AKAP9, AKT3, ALDH3B1, ANKRD11, ANTXR1, ANXA13, ANXA4, AOPEP,
AP1G1, AP2A1, AP4E1, ARFGEF1, ARHGAP26, ARHGAP5, ARID1A, ARIH1, ARL15, ARMC8, ARMC9, ARMH3, ATG5, ATOSA, ATP2C1, ATP6V0A1, ATP6V1D, ATP8B1, ATP9A, ATP9B, ATRN, ATXN3, AUTS2, BCAR3, BCAS1,
BCAS3, BCAT2, BICC1, BIRC6, BLTP3B, BMPR1B, BMPR2, BNIP2, BPTF, BRD10, BZW2, CACNA1D, CALD1, CAMK1D, CAMSAP2, CAPRIN1, CASK, CCDC14, CCDC57, CCDC91, CCNYL1, CD2AP, CDC27, CDC42SE2, CDK19,
CDK5RAP1, CDS2, CEACAM6, CELF1, CELSR2, CEP112, CEP95, CFDP1, CFH, CHORDC1, CHST11, CLINT1, CNOT4, CNST, CNTN1, CNTNAP3B, COG5, CPLANE1, CPNE4, CRIM1, CRLF3, CRY1, CSGALNACT1, CST1, CSTPP1,
CTNNA1, CUX1, CYFIP1, DCAF6, DCP1A, DDX52, DENND1A, DENND4A, DHDDS, DHFR, DHRS7B, DHX34, DHX57, DICER1, DLGAP3, DNAAF9, DNMT3A, DOCK5, DPM1, DRAM1, DST, DYM, DYNLRB1, ECE1, ECI1,
EGR1, EHBP1, EIF2S2, EIF4G3, EIF5B, ELF2, ELL2, EMP3, EPB41L5, EPS15, EPS8, ERBB3, ERC1, ERI3, ERICH1, ERN1, ETNK1, ETV6, EXOC4, FAF1, FAF2, FAM107B, FAM13B, FAM177A1, FAM219A,
FBXL2, FBXL20, FBXO22, FEZ2, FGD6, FHIT, FILIP1, FN1, FNBP1, FNDC3B, FOSL1, FOXK1, FOXP1, GALNT10, GATAD2A, GCLM, GFPT1, GIGYF2, GLG1, GLIS3, GMDS, GNAQ, GNB1, GOLPH3L, GPATCH8,
GPCPD1, GPHN, GRAMD1A, GRB2, H3-3B, HDGF, HECW1, HELZ, HERC1, HERC4, HIBCH, HIP1, HIPK2, HLTF, HM13, HNF1A, HSP90B1, HSPB1, IDH1, IGFBP3, IMMP2L, ING5, IQCB1, ITGB4, ITSN2,
JMJD1C, KANSL1, KAT6A, KCNT2, KDELR1, KDM3B, KDM6A, KIAA0319, KIF15, KIFC3, KLHL24, KMT2C, KYNU, LAMB1, LARP1B, LARS2, LGR4, LIMD1, LITAF, LLGL2, LMBR1, LMNA, LPP, LRMDA, LTBR,
LUC7L3, MACROD2, MAP3K13, MAP3K14, MAP4K3, MAPK8, MAVS, MBTD1, MCU, MDM2, MEF2A, METTL15, MGLL, MGRN1, MGST1, MKLN1, MLLT10, MLLT3, MLLT6, MLPH, MMAB, MON2, MORC4, MORF4L1, MSI2,
MTA3, MTHFD1L, MTUS1, MUC5AC, MVP, MYH9, MYO1B, MYO1D, MYO1E, MYO6, NAA25, NAALADL2, NBEA, NBEAL1, NCAPG2, NCOA2, NDUFAF6, NEO1, NF1, NFATC2IP, NFATC3, NFE2L2, NFIA, NHS, NLGN4Y,
NPAS2, NPLOC4, NRDC, NRG1, NSMCE2, NSRP1, NT5C2, NT5DC1, NUFIP2, OGA, OLA1, P4HB, PAFAH1B1, PAIP2, PAN3, PAPPA, PARD3B, PATJ, PCBD2, PCDH9, PCED1B, PCMTD1, PDE10A, PDE4D, PDE8A,
PDE8B, PDIA3, PHC3, PHF21A, PHLPP1, PHTF1, PLCB1, PLCB4, PLD3, PLD5, PLEKHA5, PLEKHA6, POGZ, POLA1, PPARG, PPME1, PPP1R21, PPP1R9A, PPP2R5E, PPP4R3B, PPRC1, PRKAG2, PRKCA, PRKCSH, PRKD2,
PRPF3, PRRC2B, PSMD12, PTBP3, PTGR1, PTPN12, PTPRG, PTPRK, PTPRS, PUM1, R3HDM2, RAB11FIP3, RAB1A, RAB31, RABGAP1L, RALGAPA2, RALY, RANBP17, RANBP9, RBFOX3, RBM39, RBM6, RBMS2, RBPMS, RBX1,
RC3H2, RCL1, RCOR1, RFX2, RHOA, RHPN2, RILPL1, RIN2, RIOK3, RNF213, RORA, RPAP2, RPL12, RPL13A, RPL15, RPL18, RPLP1, RPN1, RPS11, RPS18, RPS5, RPS6, RPS6KA3, RUFY2, SCAPER,
SCFD1, SEC14L1, SEPTIN6, SERINC5, SETDB1, SF3B2, SFSWAP, SFXN5, SGO2, SH3D19, SH3RF2, SHLD1, SIPA1L3, SLC16A4, SLC22A3, SLC25A36, SLC2A13, SLC2A6, SLC35F3, SLC38A10, SLC38A7, SLC41A2, SLMAP, SLTM, SMAD2,
SMAD3, SMARCC2, SMC6, SMURF1, SMYD3, SNX14, SOS2, SPG11, SPIRE1, SPTAN1, SRGAP1, SRSF4, SSBP1, SSH2, STK24, STRN3, STX8, SUCLG2, SUMF1, SVIL, TACC2, TANC1, TANGO6, TAOK1, TBC1D16,
TBC1D9, TBK1, TBL1X, TBL1XR1, TCF12, TFDP2, TFPI, THRB, THSD4, TLK1, TLN1, TM4SF4, TMEM164, TMEM230, TMEM245, TMEM87A, TMTC2, TNFRSF10B, TNFRSF1A, TNRC6B, TNS3, TNS4, TOB2, TOP2A, TOPBP1,
TP63, TPD52, TPM1, TRA2A, TRAPPC10, TRERF1, TRIM37, TRPC1, TRPM7, TSPAN5, TTC17, TTC28, TTC39B, TUT4, UBA1, UBAC2, UBE2O, UBE3C, UBE3D, UCK2, UGGT2, UNC13B, UNK, UPF2, USP32,
USP36, VCF1, VMP1, VPS13D, VPS41, VPS53, WSB1, WWC1, WWOX, YARS1, YEATS2, YWHAQ, YWHAZ, ZBTB20, ZBTB38, ZBTB4, ZCCHC7, ZFAND3, ZFAND6, ZNF292, ZNF638, ZNF644, ZNRF1, ZSWIM7, ZZZ3

Set: A549 TOREMIFENE CITRATE 1ΜM 24H
